Organism: Homo sapiens
Source: Enrichr library LINCS L1000 Chem Pert
Set type: genes differentially expressed after treatment with a drug or compound
Resource: https://clue.io/

Up-regulated or higher (61):
ADCY9, ADRA1A, AHNAK, ARID4B, BLTP1, BMP15, BTN3A2, C6orf15, CALU, CD4, CEBPZ, CHD4, CHIC2, CLCNKB, CTRB2, CYP2R1, DR1, GLO1, GSAP, H2BC8, HERPUD1, HMOX1, HNRNPA3, HOXA11, IL16,
IL21R, ITGBL1, KAT8, KCNS3, KLF9, KTN1, MEAK7, MEIS3P1, MPP3, MSX1, NBR1, NOX4, NR4A2, NRP1, OGFRL1, PAH, PDE4DIP, PIP, PIP4K2A, PKLR, PLXNB2, PPFIBP2, PPIA, PRDM2, PTMA,
PUS7L, QKI, SERPINA6, SPATA6, STUM, TBXA2R, TGM1, TGM2, TM4SF1, WNT7A, WSB2

Down-regulated or lower (63):
ABCC6, ABCF3, ADGRE5, ADRB3, ALOX5AP, ANKRA2, ARHGAP25, ARTN, ATP13A1, BCAT2, BFAR, BMP3, C1GALT1, C6orf47, C6orf62, CACYBP, CCL5, CD300A, CD7, CEP85, CETN3, CGREF1, COL8A1, CPNE6, DENR,
DHRS2, DIAPH1, DKFZP547G183, DLEC1, EAF2, EIF3M, ELAVL4, EPM2A, EXTL1, FAM135A, FAM53B, FOXG1, GFAP, GHR, GJB5, IKBKE, INVS, KPLCE, LONRF3, MFSD1, NPRL2, NRF1, PSMC6, RNF34, SGCB,
SKP1, STK10, STX1A, THRA, TMEM258, UBE2J1, UBE3B, ZMIZ1, ZNF79, ZNF821, ZNF83, ZNF862, ZNF91

Set: CPC013 ASC 24H-BRD-K69569876-10.0
